# Ampiroxicam-94 mg/kg in CMC-Rat-Kidney-3d

Organism: Rattus norvegicus
Source: Enrichr library DrugMatrix
Set type: genes differentially expressed in rat or human cells and tissues after a compound
Resource: https://ntp.niehs.nih.gov/drugmatrix/

Up-regulated or higher (286):
Acaa1b, Acox1, Acta2, Adamts1, Adh1c, Adora3, Aif1, Anxa1, Arhgdib, Aspg, Atf3, Atp1b1, Atp2b1, Atp6ap2, Atp6v0e2, Atp6v1c2, Baat, Banf1, Bckdhb, Bcr, Brd2, Btg2, C17h6orf62-ps1, C1qa, C1qb,
C1qc, Calm3, Capn15, Ccl2, Ccl6, Ccn2, Ccnl1, Cd53, Cd63, Cd74, Cdc42, Cdkn1a, Cebpd, Chst10, Churc1, Cisd1, Clcn1, Cldn3, Clk4, Clpx, Coa5, Col4a1, Cp, Cpeb4, Crem,
Cryab, Csad, Csrp1, Cth, Ctsh, Ctss, Cxcl1, Cxcl10, Cxcl11, Cxcl12, Cyp1a1, Cyp2e1, Cyp4a8, Dab2ip, Dapk1, Dazap1, Ddx6, Defb1, Dek, Depp1, Dlc1, Dmgdh, Dpp4, Dpys, Dsp,
Dstn, Dusp5, Dusp8, Echs1, Eci3, Ednrb, Egr1, Egr2, Eif3h, Emc3, Epcam, Etnk1, Ets2, F3, Faap24, Fat1, Fhl2, Flna, Fos, G0s2, G6pc1, Gadd45a, Gamt, Gc, Gdf15,
Gdi2, Gem, Ghdc, Glod5, Glul, Gmfg, Gnb1, Gnpnat1, Grn, Gstp1, Haao, Hdip1, Herpud1, Hmga2, Hnmt, Hpgd, Hrg, Hspa5, Id1, Id3, Ier2, Ifngr1, Ifrd1, Igfbp3, Inhbe,
Ipmk, Irf1, Irf2bpl, Isg20l1, Itprid2, Ivns1abp, Jam2, Jun, Junb, Kank1, Klf4, Klf6, Pnp, Ldha, Ldhal1, Ldhb, Lmcd1, LOC103690178, LOC120101643, LOC120102456, LOC366772, Lrp2, Lsp1, Ltbp4, Luc7l2,
Lyz2, Mccc1, Mdh1, Med1, Mgat3, Mgll, Mgp, Mllt6, Mmp2, Mrps5, Mtarc2, Myh9, Myo9b, Ndel1, Ndrg1, Ndufs7, Nfe2l2, Nit2, Nlgn2, Nop53, Npm1, Nptxr, Nr1h4, Nr5a2, Osgin1,
P4hb, Pabir1, Pccb, Pck1, Pecr, Peli1, Per1, Perp, Pgap6, Pgk1, Phlda1, Plac8, Plat, Plau, Pld2, Plec, Plpp3, Pnpla2, Pnrc1, Popdc2, Ppargc1a, Ppp1r15a, Ppp1r1b, Prlr, Psma6,
Ptprj, Pts, Pttg1ip, Rab11fip5, Rab17, Rap1gap, Rarres2, Rassf1, Rb1, Rela, Ren, Rgs2, Rida, Rin2, Ripk4, Rnf19a, Rpl10, Rpl10a, Rpl23, Rpl32, Rps10, Rps20, Rps3a, Rps6, Rraga,
RT1-Da, RT1-DMa, RT1-DMb, S100a9, Sat2, Scn4a, Selenop, Serpini2, Sert1, Sertad2, Sik1, Slc25a10, Slc25a25, Slc25a30, Slc25a33, Slc38a2, Smad5, Smndc1, Snrpel1, Snw1, Snx5, Sostdc1, Spp1, Spsb1, Sptbn1,
Srsf5, Stat3, Stk10, Tacr1, Tceal9, Tfrc, Tgif1, Thnsl2, Timm8a1, Tmem176a, Tmem252, Tmlhe, Tnf, Tnfrsf12a, Tns1, Tpcn1, Tpm4, Tpt1, Trak1, Tsc22d1, Tsc22d3, Tsc22d4, Txnip, Tyrobp, Uso1,
Usp2, Vegfa, Vim, Vmp1, Vps51, Xylb, Ybx1, Zfp354a, Zfp36, Zfp36l1, Zfp36l2

Down-regulated or lower (314):
Atp5po, Acly, Mif, Anxa5, Cotl1, Sae1, Trappc1, Sparc, Cryz, Dusp7, Golga7, Odc1, Snx2, Tmed2, Dusp3, Esd, Urod, Ndufb7, Ndufaf8, Mrpl28, LOC302085, Dpp7, Galm, Ei24, Ndufb5,
Psma2, Rhoc, Pah, Gsta2, Mrpl16, Ctbp1, Fbp1, Fth1, Rps15, Atp5f1a, Stmn1, Mrpl10, Gbe1, Itgb1bp1, Hsd11b2, Gucy1b2, Pkig, Agxt2, Hprt1, Ubqln1, Sdhb, Rpl6, Nr0b2, Oxnad1, Chmp5,
Mrps33, Adam15, Fxyd2, Ndufa5, Atp6v1f, RGD1564906, Acsm2, Cxxc5, Timm23, Timm13, Sypl1, Rab5if, Plbd2, C1qbp, Psma4, Dio1, Uqcrc2, S100a4, Ddc, Ppp2cb, C18h18orf32, Atp5mc1, Tmt1a, Sumo3, RGD1565157,
Lamp2, Dis3l, Prph, Wapl, Slc22a18, Pyroxd2, Coprs, Ephx2, Mrps24, Rbp1, Micos10, Dus1l, Calml4, Arl6, Cmpk1, Mogs, Uqcrh, Ndufb10, Shmt2, Prss8, Abhd17c, Eif4g2, Sfrp2, Atp5mc2, Msrb1,
Pgam1, Slc25a4, Dmac1, Acadvl, Igsf11, Tmem134, Septin4, Selenof, Itm2c, Me1, Folr1, Gal, Nme2, Chpt1, Pxmp4, Arl2bp, Retsat, Kmt5a, Emc10, Mrps16, Gpx3, Tagln2, Tmem204, Stard10, Vdac2,
Itpa, Canx, Nid2, Commd9, Espn, Babam2, S100a1, Acaa2, Oxa1l, Alas2, Akr1a1, Mob4, Pacc1, Ap3m1, Mtch2, Ibsp, Crtap, Hnrnpk, PTHR1, Ehd1, Atp6v1c1, Fads1, Pfdn5, Gstt3, Rps11,
Atp5f1c, Psph, Rpl39, Cycs, Ranbp1, Irf7, Snrpb, Parp16, Tmed9, Sod1, Adss2, Lamp1, Gclc, Apcs, Tubb4b, Cggbp1, Snx6, C13h1orf115, Igfbp2, Hao2, Psme4, Babam1, Akr1b1, Cox5a, Rab29,
Lrpap1, Kiaa1191, Copz1, Nsa2, Tubb5, Tnc, Slc22a1, G3bp2, Pgrmc1, Echdc2, Igfbp5, Cstb, Nudt7, Thap3, Ppp3ca, Psmb3, Prr14l, Gatm, Mpc1, Rpsa, Bsg, Cdipt, Tff3, Cmbl, Arid2,
Lactb2, Cox14, Comt, Cavin3, Nrep, Lyplal1, Glmp, Echdc1, Lypla1, Hoga1, Dhrs1, Mpp1, Immt, Cltrn, Prelid1, Tmem205, Wdr36, Fgf9, Tsen34, Scp2, Galnt11, Tspan3, Akr7a3, Btbd1, Aspa,
Psmb7, Degs1, Tst, Ankrd10, Inmt, Pmpca, Gda, Clcnka, Mdh2, Dgkg, Calb1, Tmed7, Khk, Anapc4, Mrpl17, Ivd, Txn1, Atp5f1d, Spp2, Atp6v1a, Snrnp27, Atp5mc3, Nedd4, Dcxr, Sec11c,
Cela1, Ncbp1, Nnt, Isyna1, Exosc5, Trim35, Kgd4, Prodh2, Acy1, Aldh6a1, Mrps23, Pgp, Park7, Grhpr, Serf2, Dlat, Acadl, Suclg1, Bkgd, Samm50, Slc40a1, Cisd3, Rnf130, Sf3b2, Ggh,
Glb1, Fbxo9, Vdac3, Mgat4b, Enpep, Nomo1, Eln, RGD1565889, Mbd3, Tmem223, Pdcd6ip, Lamtor1, Ces1c, Ethe1, Ninj1, C5h1orf210, Cndp1, Slc22a5, Dram2, Aadat, Ube2b, Ubl3, Dync1i2, Ndufa3, Hadhb,
Timm21, Scoc, Bpgm, Trir, Serp1, Ndufb11, Tsku, Mrfap1, Mpst, Ca3, Psmc2, Tgoln2, Fam76a, Tmem256
